Set: BRD-K37392901_-666_HEPG2_6.0_h_10.0_um
Species: Homo sapiens
Database: Harmonizome dataset LINCS L1000 CMAP Signatures of Differentially Expressed Genes for Small Molecules
Set type: small molecule perturbation
Association: gene-small molecule associations by differential expression of gene following small molecule perturbation
Measurement: gene expression by L1000 assay

Increased expression (105):
- CD55 (CD55 molecule (Cromer blood group))
- RYBP (RING1 and YY1 binding protein)
- PPP1R15A (protein phosphatase 1 regulatory subunit 15A)
- NPC1 (NPC intracellular cholesterol transporter 1)
- HMOX1 (heme oxygenase 1)
- SLC7A11 (solute carrier family 7 member 11)
- TENT5A (terminal nucleotidyltransferase 5A)
- BEX3 (brain expressed X-linked 3)
- CREM (cAMP responsive element modulator)
- ABCC5 (ATP binding cassette subfamily C member 5)
- HSPH1 (heat shock protein family H (Hsp110) member 1)
- DDIT4 (DNA damage inducible transcript 4)
- BAMBI (BMP and activin membrane bound inhibitor)
- PMAIP1 (phorbol-12-myristate-13-acetate-induced protein 1)
- S100P (S100 calcium binding protein P)
- RELB (RELB proto-oncogene, NF-kB subunit)
- NFIL3 (nuclear factor, interleukin 3 regulated)
- DNAJB1 (DnaJ heat shock protein family (Hsp40) member B1)
- HPGD (15-hydroxyprostaglandin dehydrogenase)
- FASTKD5 (FASTK mitochondrial RNA regulator 5)
- FOXO3 (forkhead box O3)
- GABARAPL1 (GABA type A receptor associated protein like 1)
- TCN1 (transcobalamin 1)
- KLF4 (KLF transcription factor 4)
- CDC42BPA (CDC42 binding protein kinase alpha)
- SPAG9 (sperm associated antigen 9)
- MLF1 (myeloid leukemia factor 1)
- MAP7 (microtubule associated protein 7)
- CBLB (Cbl proto-oncogene B)
- COL4A5 (collagen type IV alpha 5 chain)
- PELI2 (pellino E3 ubiquitin protein ligase family member 2)
- CLEC11A (C-type lectin domain containing 11A)
- RPS11 (ribosomal protein S11)
- BASP1 (brain abundant membrane attached signal protein 1)
- SPRR3 (small proline rich protein 3)
- HSPA4L (heat shock protein family A (Hsp70) member 4 like)
- BCL6 (BCL6 transcription repressor)
- HMGCS1 (3-hydroxy-3-methylglutaryl-CoA synthase 1)
- CDKN1A (cyclin dependent kinase inhibitor 1A)
- ARID5B (AT-rich interaction domain 5B)
- AKR1C1 (aldo-keto reductase family 1 member C1)
- SLC3A2 (solute carrier family 3 member 2)
- 1060P11.3
- TIPARP (TCDD inducible poly(ADP-ribose) polymerase)
- H2BC12L (H2B clustered histone 12 like)
- CTNNAL1 (catenin alpha like 1)
- PGC (progastricsin)
- DST (dystonin)
- TXNL4B (thioredoxin like 4B)
- FOSL1 (FOS like 1, AP-1 transcription factor subunit)
- MIR22HG (MIR22 host gene)
- EDEM1 (ER degradation enhancing alpha-mannosidase like protein 1)
- IGHD (immunoglobulin heavy constant delta)
- MUC5B (mucin 5B, oligomeric mucus/gel-forming)
- GADD45A (growth arrest and DNA damage inducible alpha)
- MCL1 (MCL1 apoptosis regulator, BCL2 family member)
- ZBTB38 (zinc finger and BTB domain containing 38)
- PPM1D (protein phosphatase, Mg2+/Mn2+ dependent 1D)
- ME1 (malic enzyme 1)
- PHACTR2 (phosphatase and actin regulator 2)
- H2BC12 (H2B clustered histone 12)
- OSER1 (oxidative stress responsive serine rich 1)
- CXCL8 (C-X-C motif chemokine ligand 8)
- RGS2 (regulator of G protein signaling 2)
- IRS2 (insulin receptor substrate 2)
- NKX3-1 (NK3 homeobox 1)
- AQP3 (aquaporin 3 (Gill blood group))
- ATP2B1 (ATPase plasma membrane Ca2+ transporting 1)
- ALDH3A1 (aldehyde dehydrogenase 3 family member A1)
- HSPA1A (heat shock protein family A (Hsp70) member 1A)
- NAMPT (nicotinamide phosphoribosyltransferase)
- JMJD1C (jumonji domain containing 1C)
- AKAP8L (A-kinase anchoring protein 8 like)
- PDE4DIP (phosphodiesterase 4D interacting protein)
- GEM (GTP binding protein overexpressed in skeletal muscle)
- TPD52L1 (TPD52 like 1)
- IFRD1 (interferon related developmental regulator 1)
- MTHFD2 (methylenetetrahydrofolate dehydrogenase (NADP+ dependent) 2, methenyltetrahydrofolate cyclohydrolase)
- FCGR1BP (Fc gamma receptor Ib, pseudogene)
- CLU (clusterin)
- NQO1 (NAD(P)H quinone dehydrogenase 1)
- HSPB8 (heat shock protein family B (small) member 8)
- EPS8 (EGFR pathway substrate 8, signaling adaptor)
- SFTPB (surfactant protein B)
- ATF3 (activating transcription factor 3)
- TSC22D3 (TSC22 domain family member 3)
- MYLIP (myosin regulatory light chain interacting protein)
- TXNRD1 (thioredoxin reductase 1)
- KDM3A (lysine demethylase 3A)
- TXNIP (thioredoxin interacting protein)
- RPL38 (ribosomal protein L38)
- HSPA8 (heat shock protein family A (Hsp70) member 8)
- FCGR2A (Fc gamma receptor IIa)
- BAG3 (BAG cochaperone 3)
- LIMCH1 (LIM and calponin homology domains 1)
- AKR1C2 (aldo-keto reductase family 1 member C2)
- F2RL1 (F2R like trypsin receptor 1)
- ABHD4 (abhydrolase domain containing 4, N-acyl phospholipase B)
- MBNL2 (muscleblind like splicing regulator 2)
- CLIC4 (CLIC family member 4)
- RAMP1 (receptor activity modifying protein 1)
- MAFB (MAF bZIP transcription factor B)
- PRNP (prion protein (Kanno blood group))
- AKR1C3 (aldo-keto reductase family 1 member C3)
- HSPA6 (heat shock protein family A (Hsp70) member 6)

Decreased expression (41):
TF, POLR1C, EHD3, TAF10, ADIRF, CCL20, ADIPOQ, LUM, RARRES2, GJA1, SFRP1, SCGB2A2, VTCN1, EIF5A, ERBB3, OSBPL10, AZGP1, THY1, MSH6, CRABP2, ORM1, FBLN1, ACTA2, TMC5, ADH1B,
EREG, ZNF586, G0S2, CDK4, CXCL14, PLIN1, NFKBIA, KRT17, SCGB1D2, MGLL, AOX1, FABP4, NPY1R, GPD1L, CST6, CD36
